Gene list: CPC019 MCF7 6H-BRD-K86899078-10.0
Species: Homo sapiens
Database: Enrichr library LINCS L1000 Chem Pert
Set type: genes differentially expressed after treatment with a drug or compound
Resource: https://clue.io/

Up-regulated or higher (81):
ABCB6 ACTL7A ADAR ADCY2 ADCY9 ADGRG1 ADH5 ALPG ANKRD49 AP3S2 ARID1A ARID4B ASRGL1 ATF4 BBX CAMK2B CAPRIN1 CARMIL1 CBLL1 CCDC144A CDC14B CDC20 CDH2 CDH3 CDO1
CEP68 CEP85 CFH CLCNKB CLU CMAS COPZ2 CPNE3 DEFB1 DHX9 DLX5 DMWD DNAJB12 DPM2 DSP ENSA EPB41L3 ERG FGA FOXG1 FOXM1 FRMPD4 GAPDH GAR1 GART
GOLGA2 GTF2H2B GYS1 H2BC21 IGF1R IGHM IMPDH1 INPP4A IPO9 ITGB6 LOXL1 MAGEB2 MELK MIA2 NHLRC2 NOTCH1 NPHP4 NR0B1 NR0B2 NUDT21 PACSIN3 PGGHG PLS1 PRKAG2 PTK2B
RAB11B SLC27A3 SYNE2 TM4SF1 ZSCAN18 ZWILCH

Down-regulated or lower (22):
ADCY2, ATP2B2, ATP6V1E1, ATRX, B3GNT1, BHMT2, CD58, CREB3L1, CSGALNACT2, ERBIN, EYA2, FKBP4, HBB, ITGA2, LMX1B, LPGAT1, MAB21L4, PLXNA1, PREPL, SH3BP5, SPEN, ZNF451
